Gene set: IMP4
Species: Homo sapiens
Database: Harmonizome dataset CM4AI KOLF21J CRISPRi Gene Perturbation Atlas
Description: IMP4, U3 small nucleolar ribonucleoprotein. IMP4 forms a ternary complex with IMP3 (MIM 612980) and MPP10 (MPHOSPHO10; MIM 605503) that interacts with U3 small nucleolar RNA (snoRNA), which is required for the early cleavage steps in pre-rRNA processing (Granneman et al., 2003 [PubMed 12655004]).[supplied by OMIM, Aug 2009] (NCBI Entrez Gene Database, 92856)
Set type: gene perturbation
Association: gene-gene perturbation associations by differential expression of gene A following perturbation of gene B
Measurement: gene expression by RNA-seq

Increased expression (383):
DNAJC30, TBC1D30, TNFAIP3, GMPR, CMKLR1, FOS, ZNF699, PRSS53, DHH, WNT2B, MID2, F8, WASHC1, PTH2R, IPCEF1, SLC25A18, RAC2, VSTM4, C19orf44, KCNG2, AFAP1L1, WDR47, SPDYE2, LRRC39, C2orf80,
PLEKHG4, SLA, NALCN, HSD17B8, LZTR1, ADGRL4, STX1A, PCSK1N, ZNF575, NPIPA7, LBX2, GZMM, S1PR1, CDK3, DGUOK, C16orf86, GLYCTK, IAPP, DPPA5, FOXJ1, GNG11, GPATCH3, ARHGEF38, BTBD17, SORL1,
TPH2, HID1, NRSN2, IRX4, TFCP2L1, NRG4, NLRP7, IL17D, DNAH7, TRAF3IP3, UAP1L1, ABCB11, FGF4, EXOC3L2, C12orf42, SEMA3B, MYO1H, CCDC121, CLCN1, DPYSL4, KLLN, ZNF879, HBEGF, LENG9, LOC105378220,
ITIH4, SPON2, SLC22A3, GABARAP, VPS37D, CRIP2, ZNF517, GABRB2, TP73, SCRG1, HPCAL4, ACTG2, SLC46A1, RAI2, MTNR1A, MOCS3, THAP10, CYTIP, PCDHB14, EFHB, SLC5A9, ZRANB1, NTRK2, LOX, P2RY2,
NDRG1, MEP1A, HMGCLL1, UPK3A, CRTC2, CFAP74, NYAP1, LRRD1, PARP9, SLC16A13, DCAF4L1, PDYN, GAPDHS, MYOM3, TRIM77, MKX, THRSP, ZSWIM1, GUCY2D, NRN1, ACTA1, FSCN3, LYSMD1, RPS6KA4, CORO1A,
LRRC37A, ASPG, ATXN7L2, SOX10, DEGS2, CASP4, MICALL2, IRF7, DUSP10, FAM131B, KCNJ8, PANX3, SPOCD1, FAM86B1, KCNE1, BEST1, TNFRSF25, PRB2, MAT1A, LSMEM1, PIP, TPPP2, SMIM18, FLACC1, LRRC3,
RNF208, TEKTIP1, TEX46, LHFPL7, H2AC7, ITGA10, SVOP, CPLANE2, DRD2, YIPF7, SLC7A14, BAHCC1, RUMY3, CFAP410, GMCL2, TEKT5, SIAH3, ZFP92, TEX11, ZFR2, DNAAF11, PRTN3, TYMP, ZNG1F, ASXL3,
GPRC6A, H4C11, SP140L, CNR1, DUSP13B, ACSS1, LINC02560, DRC10, BHLHA15, CCDC175, SPMIP11, SLC35F4, SPDYE12, DEFB135, UPK2, ADGRD2, CD27, LYPD3, FLRT3, CDH26, MYH7B, LOXHD1, MYLK4, ANAPC2, H3-7,
SLC25A34, PVALEF, CFI, AVPR1B, PPP1R3C, NTSR1, PCP4L1, ANKRD62, HSPB2, LMF2, GNG3, GABRD, CYP46A1, CPO, ACE, DOK4, BAIAP3, BATF2, FZD8, TMIGD2, SAP25, ZNF316, EIF3CL, AGBL1, TSKS,
SULT1C4, RNF183, GATA1, CBFA2T3, FUT1, ATP4A, CD72, ZNF365, CLIC2, IGFBP5, DUSP2, IQUB, SLC13A5, SCX, LETM2, ADGRA2, LAYN, INHA, CCDC74B, SLC2A8, KLB, HTRA3, RHPN1, CREG2, CDH18,
SULF1, ZNF527, MRPL3, BNIP3L, MCM4, TMEM123, COX14, SPART, APCDD1, ZNF613, THBS1, KRIT1, EIF4A3, IMPA2, CNTNAP2, ZNF292, NDUFB8, RHOBTB3, FLII, TFG, CHRNA7, RMI1, ZNF155, ZKSCAN3, ARHGAP23,
MED27, GTPBP8, GUCY1B1, SPATA18, HNRNPD, LZTFL1, TLCD3B, SDHAF1, PLPP3, GDAP2, LTBP1, SEC11C, CTNNAL1, RSL24D1, SMIM1, SMC6, EIF2AK3, MAPK4, PPP1R13B, HTT, JARID2, USP36, TMEM170A, HOOK1, MOCS2,
GRPEL2, USP25, NACC1, MT2A, CLIC4, WDR75, ARPC3, MAPRE1, LATS2, NQO1, DMAC1, APOC1, ST7, RPS15, ZNF143, COPS3, FAF2, GMPPA, RPS27, NIF3L1, DUS1L, TMTC2, YTHDF1, ZNF57, CTSK,
GPC1, MFSD6, NUDT14, HAS3, TESK1, ZNF684, RTN4R, FOXA3, ZSWIM4, SPTAN1, RAP1B, RPL13, SERGEF, NPTX1, NFATC3, ZNF154, METTL5, PPT1, PEX3, RAB19, SGPP1, PLIN2, HPS3, KICS2, CCT5,
PHYH, FGD6, DDX19A, ARID4A, NDUFA13, FIRRM, MYL12B, MRPL32, PHYHD1, LARP6, RABGEF1, GNA14, UBE2D3, METTL21A, ECHDC1, DOCK7, TXNDC15, MAGOH, KCTD10, COPS5, C19orf12, FBXO2, TRPM6, HRH3, TFPI2,
ADGRG2, FAM216A, SLC2A10, ATP13A3, PPP1R37, BCL2L2, EVA1A, NISCH

Decreased expression (215):
SHKBP1, UTF1, NOSTRIN, PARP16, CA14, SLC30A1, EPM2AIP1, BMF, TGFBR3, PI4K2A, DEXI, CTNNA2, MROH9, TMEM127, KCTD15, RPP14, SORBS3, CMSS1, MEAK7, AARS2, NBPF9, MRPL49, MSANTD3, FBXO36, ANKLE1,
SPDYE5, SYTL1, ZNF681, ALKBH5, ZNF7, METTL25B, FAM227A, NDUFB4, IFNAR2, EYA1, WRN, ING3, NFASC, CENPE, NHLH2, TRIB3, BEGAIN, MGAM, BEND5, SNTG1, LINGO3, ALKAL2, ZFP37, ZNF488, TMEM222,
CAPN3, PPP4R1, MAST3, MARCHF10, TMC7, PMVK, ANO7, BCDIN3D, RBM44, ADAMTS1, CDH7, CD4, FOXL2, ZNF583, FAM174A, ZNF446, ERVK3-1, NOXA1, MORN3, VPS26B, BRF2, B3GNT4, YJEFN3, ABCC10, C1orf226,
FOXO3B, LAMA4, FBXO8, BBS2, ULK3, PDGFRB, CDC42EP5, SPRYD3, JMJD4, ABLIM2, MAP1LC3B2, SLC38A7, PYGO1, TRIM58, HSPA4L, ZNF784, RABIF, HDAC10, HDAC11, JAK3, ACSM6, SLC24A4, DENND2D, PDGFRL, MLXIPL,
MAN2A2, MAPT, PM20D1, RFX5, ATP6V0D1, TNPO3, CDK19, BBIP1, RCHY1, TSNAX, SAR1A, ORC2, DAB2, PIERCE1, MED22, MISFA, CASZ1, ZNF579, ADAM19, LOC124904942, DVL2, CNOT11, ZNF248, C1QTNF4, PABIR1,
RILPL2, CAVIN4, CYP51A1, MDM2, EEFSEC, MAST4, TRIP12, PHF21B, SYF2, ZNF398, GNL3L, NLGN4X, ALDH18A1, PHACTR2, ASGR1, SRC, SEC24B, MTMR6, PPP4R4, MRPS15, GIGYF1, UQCC5, HINT1, SLC41A1, TATDN2,
ENO3, TAPT1, ATF6, INPP5F, SEMA6A, HERC1, ARFIP2, SLC30A3, CPS1, ZBTB14, REPS2, TAC3, COL2A1, JMJD6, SLC25A53, ZBTB6, DTX3, POU6F2, DHRSX, OTUB1, GTF2H2, PGLS, ACER3, BRAF, RTTN,
SMYD4, ARMC9, PIANP, TRIM9, SPON1, MMAA, QPCT, C22orf23, TMEM214, ZBTB17, LHFPL1, CYB561A3, SYNJ2, FGD3, ZNF256, GSE1, SSNA1, LOXL1, MPV17L2, EPHX1, LUC7L, KDM4B, MYO19, PIK3R4, MTA3,
ADGRA3, STARD3NL, DCAF17, NCK2, GAS6, NR1H2, COL5A2, ZNF695, NCOA3, WDR19, PIN4, SENP7, CORO2A, SPDYE3, TBPL1
